Organism: Homo sapiens
Source: Harmonizome dataset CM4AI KOLF21J CRISPRi Gene Perturbation Atlas
Set type: gene perturbation
Association: gene-gene perturbation associations by differential expression of gene A following perturbation of gene B
Measurement: gene expression by RNA-seq

Increased expression (375):
MCF2, AGBL1, F11, ZNF773, CNTNAP1, TIFA, GRIK1, COLEC11, MAPK4, LTK, FGFRL1, FBRS, MSR1, CNNM1, SMIM10, UCMA, TMIGD3, LDHD, PSORS1C1, ZHX1, AKAP3, AURKC, G0S2, ZNF853, BAIAP3,
TLCD2, CATSPERG, DSCAML1, LCP1, HCN3, SLFNL1, HRH3, POF1B, SCD5, TMEM171, ARSI, NPIPB2, KASH5, FCER1G, EEF1AKMT3, PDK4, TRDN, CCDC170, ITGAL, UFSP1, SLC49A3, ZBTB9, KRT10, PHETA2, DPH1,
INSYN1, STAG3, CEP19, INHBC, ABCC9, CORO1A, ABCC8, LILRB3, FAM153A, FCRL5, C19orf73, CYP2E1, IZUMO1, ATP13A4, SYCP2, BAAT, SFTPC, LOX, GPR75, CA3, SIX2, CA7, CA4, KCNRG, UPK3B,
ZACN, UGT1A8, SLC22A13, ISG20, UGP2, LYST, GPR155, PTH2, SERPINE3, RUNDC3B, DDR2, DEGS2, ERN2, SGPP2, GJB1, DUSP10, VSTM2B, ZFP57, KHNYN, TNIP3, RASL10B, NYAP1, LIN37, NAA60, FAM167B,
SCGN, NIPSNAP3B, OLIG2, ROBO3, SERPINA10, KREMEN2, CYTIP, DDIT4L, DHDH, NOL3, HCRTR1, FREM3, TNS1-AS1, ELAPOR1, GOLGA6L7, ALDOB, STAT2, OTOA, SPTAN1, MCHR1, FKBP6, RIPK4, GPR34, DNAAF1, C9orf43,
SLC2A7, APOBEC3G, CYP2C8, MYZAP, TMPRSS5, TENT5C, DNAI7, CSP2, PNMA8C, LOC124903233, TMA7B, GREP1, H4C12, GPR15LG, H3C4, TMEM272, MARCHF11, CCDC196, TERB1, SPACDR, ERV3-1-ZNF117, RTL9, NTMT2, PLPPR4, TRIM34,
ACSL5, IGSF23, KCNAB1, CDK3, OR2A14, TMEM17, VASH1, CYP3A7, PEX12, FAM78A, CRLF2, PYDC1, SERTAD4, LTBP2, CACNA1G, TLE4, SVEP1, SAXO1, RBM34, ADGRG1, REC114, ZSCAN31, ENKUR, ASB2, TMEM196,
F5, CCDC42, ARHGAP10, ZFP3, SLC12A1, RASAL3, LECT2, CFAP43, CFAP45, PRRT4, TBX5, SH3TC2, HSPB6, ACTL8, TRPM1, TP63, CEACAM19, HTR2B, WFIKKN1, NGB, YAF2, DACT3, ATP6V0A4, TMEM132E, VWF,
NRP1, SLC14A1, RAP1GAP, MAN2A2, TSPAN10, SDS, RPRD1A, CYP2J2, BLOC1S6, SLC30A10, XK, CMPK2, PAQR7, DAPL1, CTSS, NUTM2D, CACFD1, TBC1D26, FZD9, BAG2, PIK3IP1, KCNS1, DPRX, ITGA10, SERPINA5,
FSHR, DSC3, IL11, CDK20, COPS4, SLC31A2, KISS1, ALS2CL, P2RX3, KLK15, SFRP4, MLIP, SPEF2, CFAP97, HOGA1, TIGD2, ZNF624, GDPD4, F2RL2, SLC47A1, TCIRG1, BBOX1, TMED6, ARG1, NIM1K,
GABRR1, KRI1, XG, EGR1, SNPH, MMP26, MDH1B, MAP10, ABI3, TAS2R10, ACOT12, ABI1, LGALS3, PGBD4, TP53TG5, CYP27B1, SPATA12, CHRNB4, STK31, B3GNT4, CRYGA, FAM194C, STK4, CPEB2, UPK2,
FTCD, KHDC3L, DPPA2, CCDC33, ZNF699, BRI3BP, PATL2, LONRF2, FOXJ1, WNT8B, MYL7, CLVS2, SSPN, OXER1, FLNC, OR51I2, TNMD, EFCC1, PGM5, ANXA9, METTL24, CDH26, ZNF316, EIF3CL, ALLC,
AGBL4, KCNH2, APOA1, NBPF20, SPAG6, UPP2, RIN1, LHX6, PANO1, POU4F1, ELMOD1, SNAI2, NMBR, GRM6, ELL2, EBI3, MOG, TTC9C, KLC1, RAB33A, DNAH3, ITGA9, HNRNPLL, TRIM4, FXR1,
NOTCH2, SLAIN1, GNAO1, ARPC1B, DNAI3, USP35, TOR1A, DOK4, IFT54, SLC38A2, PALM2AKAP2, CISD1, CCDC125, SIPA1L1, CRMP1, CNN1, RFX1, MOB2, PPP1R16B, NRBP1, WDR36, DPH2, GLMP, REV3L, NSMCE2,
MRPL52, COBLL1, TMEM182, ZYG11A, LRP3, PTGER3, PROM2, TMEM265, PDE11A, ZNF800, ZFTRAF1, SEMA4A, VSTM5, CD53, MYH11, DUSP2, MAN2B2, SEC31B, RIBC1, SLC8B1, TCF4, LNX2, GRAMD4, PRXL2B, SH3BP5L

Decreased expression (169):
ACSF3, ZNF384, FIZ1, CD81, MAP3K5, ATIC, CMTM3, LAYN, SLC52A3, BICRA, DYNLRB1, LRRC4B, ZSCAN5A, TERF1, ECHDC2, MITD1, GRPR, AARS2, ZZEF1, CSNK2A2, BIVM, ZNF135, RPRM, CSPG5, NCKAP1,
GRIK3, BBIP1, BATF2, ZBED3, SLC24A1, GGT1, CAPN12, NUF2, ASMT, PYGM, HLA-DRB1, ZCCHC9, DRG2, FGD4, A4GALT, CROT, PLD5, MSC, RBM11, BMP1, PMS2, ZNF326, CISD3, ZNF487, RIT2,
IDH3G, HARBI1, ENPP4, SLC16A3, PBXIP1, ZNF524, EMILIN1, PROK2, ZNF333, MARCHF9, SIRPA, WNT3, PCSK9, PYY, FGF14, PLAC9, CIP2A, CHST2, ANAPC2, TUBA1C, ADAP2, PLEKHA8, ZDHHC23, PYROXD2, APBA1,
TMCC3, NACAD, LOC107985101, PFN2, TLE2, SLC9A5, GSR, SYP, TSKU, CCDC71, CRTAC1, TMEM170B, BHLHE41, SEMA4G, ANTKMT, KLHL9, DDX5, CENPV, H2AZ2, ARHGAP18, TMEM178B, ZNF268, CACNA1C, NPIPA1, FAM76A,
RBM3, EXOSC6, GM2A, COA3, RPL18A, HSP90AA1, KCNB2, TCEAL1, PHKG1, CDH24, MASP1, GAL3ST1, SCML1, CIDEB, CLVS1, NXNL2, C1QTNF3, TNNC1, LMAN1, ALOX12B, JRKL, ZNF300, ZDHHC1, ZNF555, QRICH2,
CPS1, GBA1, USP16, SLC12A7, EXOSC3, DHCR24, ERMAP, KLHL15, MALRD1, HIP1R, LIN7B, PRR15, ZNF799, FAM89B, ADH4, WDR47, PPIL6, RNF34, PPP1R14A, ZC3H12C, TRAPPC12, PGAM5, MMAB, ZMYM1, DBNDD2,
PRMT7, MCUB, DRAXIN, PIN4, CHST8, CPAP, KPNB1, DAP, YTHDF3, RPL24, GLYATL2, AASDH, SEC24D, INO80, MANBA, TSPAN13, OTUD4, EVC, SRP9

Gene list: MED6
mediator complex subunit 6.  (NCBI Entrez Gene Database, 10001)
